Gene list: AD-26-RY42_10uM
Species: Homo sapiens
Database: Harmonizome dataset NIBR DRUG-seq U2OS MoA Box Gene Expression Profiles
Description: Dose=10uM, 5-[[Pyridin-3-yl-[3-(trifluoromethyl)phenyl]methylidene]amino]oxypentanoic acid (Novartis, 6324661)
Link: https://pubchem.ncbi.nlm.nih.gov/compound/6324661
Set type: drug perturbation
Association: gene-drug perturbation associations by differential expression of gene following drug perturbation
Measurement: gene expression by RNA-seq

Increased expression (10):
- RPLP2 (ribosomal protein lateral stalk subunit P2)
- CDC20 (cell division cycle 20)
- TRAP1 (TNF receptor associated protein 1)
- POLR2J (RNA polymerase II subunit J)
- RHOG (ras homolog family member G)
- LSM7 (LSM7 homolog, U6 small nuclear RNA and mRNA degradation associated)
- ROMO1 (reactive oxygen species modulator 1)
- CALR (calreticulin)
- NDUFB10 (NADH:ubiquinone oxidoreductase subunit B10)
- RPS15 (ribosomal protein S15)

Decreased expression (4):
- INTS14 (integrator complex subunit 14)
- ERAL1 (Era like 12S mitochondrial rRNA chaperone 1)
- RGS19 (regulator of G protein signaling 19)
- UAP1 (UDP-N-acetylglucosamine pyrophosphorylase 1)
